AB-87-LJ34_10uM
Homo sapiens, Harmonizome dataset NIBR DRUG-seq U2OS MoA Box Gene Expression Profiles

Dose=10uM, (Z)-3-(5-((5-(4-nitrophenyl)furan-2-yl)methylene)-4-oxo-2-thioxothiazolidin-3-yl)propanoic acid targeting KRAS, AXIN1 (Novartis, 1641056)

Link: https://pubchem.ncbi.nlm.nih.gov/compound/1641056
Set type: drug perturbation
Association: gene-drug perturbation associations by differential expression of gene following drug perturbation
Measurement: gene expression by RNA-seq

Increased expression (12):
- FTL (ferritin light chain)
- RPS29 (ribosomal protein S29)
- RPS21 (ribosomal protein S21)
- UBC (ubiquitin C)
- UQCRQ (ubiquinol-cytochrome c reductase complex III subunit VII)
- BEST1 (bestrophin 1)
- ATP5F1E (ATP synthase F1 subunit epsilon)
- TMSB10 (thymosin beta 10)
- TAF4B (TATA-box binding protein associated factor 4b)
- UQCR11 (ubiquinol-cytochrome c reductase, complex III subunit XI)
- FAU (FAU ubiquitin like and ribosomal protein S30 fusion)
- RPL38 (ribosomal protein L38)

Decreased expression (20):
ZNF740, RPL11, MYL6, NFKBIA, SF3B6, UBAP2, LRRC37B, MAGED1, RXYLT1, CDC20, RBPJ, DNAJC11, MRPL30, CMTM3, SPG21, SENP1, PPM1G, PPDPF, FRMD5, IFNGR1
